Organism: Homo sapiens
Source: Enrichr library LINCS L1000 Chem Pert
Set type: genes differentially expressed after treatment with a drug or compound
Resource: https://clue.io/

Up-regulated or higher (93):
ACLY, ABR, RPA2, NPY, PPFIBP2, EDEM1, NPM1, PNMA2, MAB21L1, ARHGEF17, GYG2, KPNA2, CMAS, DNAH17, CTTN, DMWD, WASHC4, ADK, NR3C1, MYO10, ANO10, DLD, PPIA, ANKRD12, POLB,
WNT7A, REEP4, QKI, HSPG2, GJD2, NFKBIE, HAVCR1, TM4SF1, CAPG, CCHCR1, NR4A3, PEBP1, HUS1, CCDC33, PPBP, CD24, FRMPD4, LMO4, DCP1A, CRK, NOX4, INTS9, ITIH4, NRP1, KCNK5,
LSM14A, RRN3, IBTK, POU4F2, TAOK2, PRNP, TMEM106C, DTNA, TBX10, SLCO5A1, TLN1, TADA3, ATXN1, ITPK1, MIIP, EDA2R, DOCK6, CALCRL, TCF12, REEP5, STAMBP, TCFL5, CCDC40, ENDOU, NPHS1,
HUNK, WSB2, ARHGAP19, NPAS2, CYCS, BIRC3, IMPDH1, ITCH, FRZB, OR7A5, SOX11, USP7, PKLR, NRXN2, CALU, IGHMBP2, VEGFA, RELB

Down-regulated or lower (79):
ABHD2, ADRA1A, AK2, AKR1C1, AMZ2, ANGPT2, APBB2, APEH, APOC4, ARHGAP25, ASB4, ASGR2, ASIC2, ATP5PF, B3GALT1, BBS4, BCAT1, BCL7A, BNC2, BRCA1, BRCA2, C1orf115, C1orf54, CACNA1D, CCL19,
CDC27, CEP97, CES2, CFAP410, CHCHD7, CHKB, CLN5, CPNE6, CRNN, CUL4B, CUL5, DDX3X, DIPK2B, DNAH3, EMX2, ESRRA, FBLN2, FBXL6, FOXG1, FOXJ3, GABRA4, GABRP, GNL3L, GNRHR, GP2,
GPATCH8, GPR37, GRWD1, GTF2E2, H3C8, HCFC2, HMGN2, HNRNPH2, HRH1, IARS2, IDH1, IL16, ILK, KAT6A, KAZN, MLEC, MYCBP, NFKBIA, PLEKHH3, POLE2, QTMAN, RAB27A, RAD50, RBM48, SLC35F2,
SNHG20, TAF1A, ZNF79, ZYX

Gene set: CPC006 COV644 6H-clonidine hydrochloride-10.0
